# Fibrotic Aortic Valve Stenosis GSE71534 3

Organism: Mus musculus
Source: Enrichr library RNAseq Automatic GEO Signatures Mouse
Set type: genes differentially expressed between conditions of a GEO RNA-seq study

Up-regulated or higher (250):
1700034J05Rik, 9930111J21Rik1, Aamdc, Abca12, Abhd5, Acan, Acvr1c, Adam23, Adamts7, Adamts8, Adamtsl3, Adgrl2, Ank3, Ankle1, Ankrd33b, Anks1b, Ano3, Anxa3, Apbb2, Hap1, Aplp1, Arg2, Arhgap44, Asb3, Atg9a,
Atp6v0a4, Atp6v1h, Atp8b1, Atp8b4, B4galt4, Bcat1, Bcl2l1, Bcl2l13, Bdnf, Bean1, Bsn, C2cd2l, Cacna2d1, Cadps, Camk4, Cbln3, Ccdc141, Ccl17, Ccl2, Ccl25, Cd209c, Cd248, Cd63-ps, Cdc6, Cdca2,
Cdca8, Cdh13, Cdk14, Cdk6, Chmp4c, Chn2, Clvs1, Cobll1, Cog5, Col2a1, Col8a1, Crppa, Ctnna2, Cyp51, Dchs2, Ddi2, Depp1, Dpep2, Epb41l5, Eps8l2, Ereg, Ero1b, Esrrg, Fam169a, Fancc,
Farp1, Fbn1, Flnb, Fmn1, Fsd1l, Fuca2, Garnl3, Gas2l3, Gbp5, Gfod1, GM10040, Gm11331, Gm11870, Gm12185, Gm12573, Gm14137, Gm14239, Gm15480, Gm15484, Gm15916, Gm16503, Gm16867, Gm19353, Gm20518, GM20699,
Gm27006, Gm3055, Gm4787, Gm5431, Gm5493, Gm614, Gm6433, Gm6542, Gm8506, Gm9529, Gpr22, Gpr82, Gprin3, Greb1, Gria3, Grin2a, Grk5, Gvin-ps2, Gvin-ps3, Gvin-ps4, Hectd2, Hmgcr, Hr, Hspbap1, Igdcc4,
Igfbp2, Ikbkg, Ikzf2, Il11, Il1rapl1, Ildr2, Inhba, Ipp, Itga1, Jag1, Kcnk2, Kctd4, Kirrel3, Lamc2, Ldlr, Limch1, Lrfn3, Lrig3, Lrp8, Lrrtm2, Ly6c1, Manba, Marveld2, Megf11, Mfap3,
Micall2, Mmp24, Mplkip, Mrs2, Msmo1, mt-Atp8, mt-Co1, mt-Cytb, mt-Nd1, Mtcl3, Mthfs, Naip2, Naip6, Neto2, Nfasc, Nfxl1, Ngef, Nin, Nlrp1b, Nlrp1c-ps, Nppb, Nppc, Nrg1, Nuak2, Nudt7,
Oas1g, Oas2, Olfm1, Pacc1, Pcdh9, Pcdhb18, Pcdhb20, Pdgfb, Pi16, Plcxd3, Plekhb2, Plk2, Plod2, Podxl, Ppip5k2, Prkg2, Prnd, Procr, Prss23, Pstk, Ptchd1, Ptgs2, Pvr, Rad54b, Ralgapa2,
Ranbp17, Rapgef4, Rarres1, Rnf170, Rnf213, Rp1, Rps11-ps1, Rsph4a, Sacs, Sdcbp2, Sdk2, Sema3c, Sema3d, Serinc2, Spp1, Sh3pxd2b, Shisa6, Shroom4, Sla2, Slc10a1, Slc15a3, Slc20a1, Slc25a25, Slc7a14, Slc7a1,
Slco5a1, Slfn3, Sorbs2, Sptbn2, Sqle, Stk38l, Syn1, Syn3, Tbc1d1, Tnc, Tnfrsf23, Tnfrsf26, Trim45, Trpm6, Ttf2, Vopp1, Vstm5, Wnt9b, Xirp2, Zbtb26, Zbtb39, Zfp599, Zfp619, Zfp773, Zng1

Down-regulated or lower (250):
1110038F14Rik, Aar2, Ackr5, Adamts15, Add3, Adgra2, Adra2b, Aldh3a1, Antkmt, Anxa11, Aoc3, Arhgap28, Arhgdib, Arl5c, Armcx3, Art4, Atad2, Atp1b2, Bbip1, Bglap2, Bmyc, C1qtnf7, C5ar1, C7, Cacna1g,
Cad, Cavin2, Cbr1, Cbr2, Cbs, Cbx7, Ccbe1, Ccdc157, Ccdc24, Ccl27a, Cdk5, Cdk9, Cdkn1c, Chmp5, Chmp7, Clec14a, Clec4g, Cntfr, Col6a6, Colec11, Colec12, Commd2, CT868723.1, Ctnnb1, Cubn,
Cygb, Dct, Dek, Dffb, Dhrsx, Dlgap1, Dpt, Dut, Ecm2, Edil3, Eeig2, Emg1, Enpp2, Hlf, Ets1, F13a1, Fam174c, Fam181b, Fat4, Fbxl12, Fcna, Fhl1, Flot1, Frey1, Gabra3,
Gbx1, Gjc1, Gm6863, Gm7336, Gnai2, Gnas, Gprasp2, Gria4, Gstm1, Gstt1, Gstt3, Hax1, Ppox, Hdac11, Hdac2, Hic1, Hmgcs2, Hnrnph2, Hnrnph3, Hpgd, Hsd11b1, Htra3, Ifi27, Ifitm2, Ift20,
Igfbp3, Igfbp5, Igsf3, Il33, Isyna1, Kcnq4, Kctd14, Mpp1, Klhl13, Lgr5, Lix1l, Lpar4, Lrp4, Lrrc17, Lyve1, Maf1, Man2c1, Map1b, Mapre2, Matn2, Mcoln3, Med4, Megf10, Megf8, Mfap2,
Mfap4, Mfsd6, Mgme1, Mmp19, Mnd1, Mob3b, Msc, Mterf4, Mturn, Myl12b, Mylk, Myoc, Myrip, Nap1l1, Ndfip1, Ndn, Nfia, Nfix, Ngrn, Nob1, Nt5dc2, Osr1, Ostn, Papss2, Paqr6,
Parp16, Pccb, Pdcd5, Pde3a, Pf4, Phf24, Pla2g5, Plac9, Plxdc1, Pmel, Pomt1, Pou2af3, Ppard, Ppl, Ppp1r1b, Pram1, Prkar2b, Prkrip1, Pros1, Prss53, Prxl2c, Ptgds, Ptn, R3hcc1, Rab23,
Rab3d, Rap1a, Rftn2, Rimklb, Rnd2, Rnf144a, Rnf166, Rnf5, Rspo3, Rsrp1, Sbsn, Scart1, Sema5a, Septin1, Septin4, Setmar, Six5, Slc16a7, Slc24a3, Slc25a14, Slc25a34, Smtnl2, Snai1, Snai2, Snx2,
Sox18, Spred2, Sprn, Srp68, Srpx, Srrd, Ssb, St13, St8sia2, Stac, Stard8, Stk17b, Stmn2, Stra6, Sumo3, Tcf7l1, Tfdp2, Tfip11, Tgfb3, Tha1, Thoc7, Thra, Tmem100, Tmem132c, Tmem204,
Tmem255a, Tnfsf12, Tnxb, Tomm6, Trdc, Trib3, Trim47, Trmt112-ps2, Tspyl1, Ttl, Tubb4a, Unc5c, Vit, Vps29, Vsig4, Washc1, Wbp1, Wdr53, Xlr3b, Zc3h7b, Zfp184, Zfp36l1, Zfp395, Zfyve21, Zyx

Study: GSE71534
